Organism: Homo sapiens
Source: Enrichr library LINCS L1000 Chem Pert
Set type: genes differentially expressed after treatment with a drug or compound
Resource: https://clue.io/

Up-regulated or higher (27):
- CEP85 (centrosomal protein 85)
- CD4 (CD4 molecule)
- BAZ2A (bromodomain adjacent to zinc finger domain 2A)
- HBS1L (HBS1 like translational GTPase)
- NSDHL (NAD(P) dependent 3-beta-hydroxysteroid dehydrogenase NSDHL)
- BATF (basic leucine zipper ATF-like transcription factor)
- AKR1A1 (aldo-keto reductase family 1 member A1)
- HEATR1 (HEAT repeat containing 1)
- DDX27 (DEAD-box helicase 27)
- DSG2 (desmoglein 2)
- GPD2 (glycerol-3-phosphate dehydrogenase 2)
- ZXDB (zinc finger X-linked duplicated B)
- ZWINT (ZW10 interacting kinetochore protein)
- AFF1 (ALF transcription elongation factor 1)
- NRG1 (neuregulin 1)
- APOC4 (apolipoprotein C4)
- NOTCH1 (notch receptor 1)
- EP400 (E1A binding protein p400)
- ASGR2 (asialoglycoprotein receptor 2)
- NUCB1 (nucleobindin 1)
- GZMK (granzyme K)
- LAMB4 (laminin subunit beta 4)
- GFPT1 (glutamine--fructose-6-phosphate transaminase 1)
- SLC26A1 (solute carrier family 26 member 1)
- BRCA2 (BRCA2 DNA repair associated)
- AZGP1 (alpha-2-glycoprotein 1, zinc-binding)
- TMT1A (thiol methyltransferase 1A)

Down-regulated or lower (33):
CAPN10 PRAF2 ARHGEF2 MTERF3 KNOP1 ITSN1 TCF12 PTPA FSD1 RENBP ISG20L2 ABCA5 POP4 CHD8 GBE1 PRDM2 HLA-DMA DPY19L2P2 CA4 BCR H2BC8 ALX3 CCL18 CPOX TERF2IP
LOX CHD7 IL13RA1 ADAMTS7 ITIH4 ANK1 ITGB5 CCR1

Gene list: CPC014 A375 6H-s1017-10.0
